Organism: Homo sapiens
Source: CM4AI KOLF21J CRISPRi Gene Perturbation Atlas, Harmonizome

Up-regulated genes (327):
AANAT, ABHD4, ACOT6, ACSBG1, ACTL6B, ACVR1C, ADAD2, ADAM32, ADAMTS14, ADAMTS4, ADCY10, ADCYAP1R1, ADSS2, AKT1S1, ALK, ALOX15, AMY2B, ANAPC2, ANKRD24, ANPEP, APBA1, APOBEC3G, ARL11, ARMC3, ARMC5,
ARMCX6, ATOX1, ATP5F1E, ATP5MC3, ATP8B1, ATP8B3, ATP9A, BBS5, BEGAIN, BID, BOLA3, BTN3A2, BUB3, C11orf98, C2orf81, C3orf49, C5orf63, CA4, CASP8AP2, CCDC121, CCDC172, CCDC184, CCL2, CD19, CD37,
CD38, CD53, CD83, CDC26, CDH10, CDKL4, CDKN1C, CENPT, CFAP161, CFAP46, CFAP53, CIDEB, CLRN1, COG1, COL7A1, CP, CRB3, CREBRF, CSDC2, CTSK, CYP3A5, CYP46A1, DAGLA, DCLRE1B, DDX51,
DGKQ, DHDH, DHX35, DLEC1, DNAJC5G, DPYSL3, DUS3L, ECE2, ECHS1, EFEMP2, EIF4EBP3, EML5, ENO2, ERP27, ERP44, ETV3, EVA1B, EXO5, FABP5, FAM151B, FAM3D, FAU, FBXO40, FCHSD1, FDXR,
FES, FGF22, FGL2, FIGNL1, FKBP6, FKBPL, FMNL1, FSTL3, FTCD, FXYD6, GABARAP, GABRR3, GAPDHS, GDF15, GDPGP1, GLIPR1L1, GLT1D1, GMIP, GNG13, GPD1L, GPR137C, GPRASP1, H2AC15, H2BC17, H2BC6,
H4C11, HAS1, HINT1, HINT3, HPCAL4, HSCB, HSD11B1, HSD17B6, IGSF5, IL18, INHA, INPP4B, IQCN, IRF2BP1, IRF7, ISM2, ITGA10, ITPKC, JMJD1C, JUN, KCNA5, KCNF1, KCNG2, KCNJ13, KCNN2,
KCNRG, KCTD21, KDELR1, KDM6B, KRT86, LBP, LCN10, LGI2, LHX2, LHX8, LILRA1, LIX1, LOC124903233, LPIN1, LPIN3, LRG1, MAGEH1, MAGOH, MAMDC4, MANEAL, MCOLN3, MESP2, MICOS10-NBL1, MINAR1, MITF,
MMEL1, MRPL2, MRPL33, MRPS10, MYCBP2, N4BP2L1, NAE1, NCALD, NCOA2, NEDD8, NEIL1, NFATC2, NFIA, NHP2, NKRF, NMB, NME1, NME4, NODAL, NPIPA9, NT5DC4, NUDT10, NUDT4B, OLFML2A, OR11A1,
OSCP1, OVGP1, OXTR, P2RX7, P2RY2, P4HA2, PABPC1L2A, PARS2, PATL2, PCDH19, PCDH9, PDLIM4, PDZD7, PFN2, PIGN, PITPNM1, PIWIL2, PLEKHO2, PLET1, PLIN4, PLPP3, PPARGC1A, PRDM7, PREB, PRICKLE4,
PROKR2, PRR19, PSMB9, PSMD8, PTCHD4, PTPRA, RAB27A, RAB27B, RAB36, RASAL1, RELA, RFTN1, RHOF, RHPN2, RNF208, RNF227, RNF7, RNFT1, RPL21, RPL35A, RPL8, RPP30, RPS24, RPS27A, RPS8,
RSPH6A, RTN4RL1, SATL1, SAXO1, SCUBE3, SDR42E1, SERPINE1, SFXN3, SH2D7, SIRT2, SLC22A4, SLC25A3, SLC25A30, SLC27A3, SLC35A2, SLC37A3, SLC51A, SLC52A3, SLC5A5, SLC5A9, SLC6A17, SLC6A3, SLCO1B1, SOX21, SPAG5,
SPDYE12, SPOCD1, SPOCK2, SRD5A2, SRSF8, SSBP4, ST6GALNAC2, STK11IP, SUMO1, SYBU, SYT9, TAF1B, TANC1, TASP1, TCAF2, TCEANC, TCTN2, TEPSIN, TERF1, TEX264, TJP3, TMC2, TMEM178A, TMEM213, TMEM255B,
TNC, TRDN, TRIR, TSSK6, TUBB, TXNL1, USP15, VAMP1, VILL, VMAC, WDR91, YIPF6, ZBTB7B, ZNF175, ZNF177, ZNF276, ZNF354B, ZNF385C, ZNF404, ZNF419, ZNF433, ZNF525, ZNF547, ZNF57, ZNF600,
ZNF630, ZNF687

Silenced gene: LIAS
